Set: LHFPL4
Organism: Homo sapiens
Source: Harmonizome dataset CM4AI KOLF21J CRISPRi Gene Perturbation Atlas
Set type: gene perturbation
Association: gene-gene perturbation associations by differential expression of gene A following perturbation of gene B
Measurement: gene expression by RNA-seq
LHFPL tetraspan subfamily member 4 (NCBI Entrez Gene Database, 375323)

Increased expression (219):
POF1B, PRTN3, FMO1, SVOP, BHLHE40, BEST4, OXER1, ADAD2, GREM1, AKR1C1, SLC51B, DCAF4L1, GSTM2, BTBD19, CORO6, FAM240C, KISS1R, H3-7, SYT9, CSP2, FAM161B, GJB3, PAX5, ADTRP, OR10A6,
FOXA2, DLX4, DNAJC5B, TP73, CTRC, LIPH, HCRTR1, NR1I3, RAX, PCDHB1, MYL4, GYS2, SLC22A13, MAGED4, LGI1, CD69, RGPD3, DRP2, NUDT18, F7, HBZ, BSX, TRPV2, LGALS2, FAM221B,
MANSC4, NOL3, HSD3B7, GRHL3, TMEM225, ZNF593OS, FOXN4, C1QTNF9B, MYPN, ZNF705D, DYNAP, LTF, DDTL, PGA5, UTS2, KRT86, BNC1, CFAP97D2, SMIM43, FYB2, FLACC1, NIBAN3, SEPTIN14, GBP6, GBP2,
VN1R1, SLC9A4, MIP, SLC35D3, CD300LG, OR2A1, LBHD1, ZNF99, ZNF98, ARHGDIG, TMPRSS11F, ZNF285, PTGDR2, EDAR, PLEKHA6, NHLRC4, S1PR5, TACSTD2, DNASE2B, SIM2, GOLGA6L4, SCN10A, CYP2F1, ZACN, RUFY4,
CDC20B, HSD17B13, UBQLNL, THTPA, KCNS1, CXCR5, CDHR5, RTBDN, DNAH10, SMKR1, IL12A, CPO, TBPL2, HS3ST6, C17orf107, APOH, LRCOL1, ACOX2, ADAM8, ADAM7, SLC11A1, RGS4, SEL1L2, GSC2, TSPAN19,
ABLIM3, OTP, LRRN4, MZB1, CDH17, PTPN22, MAB21L2, NUPR1, FAM90A12, KISS1, CYP26B1, KLK14, DCT, PRPH, ISL1, OIT3, LCP1, PSD2, R3HDML, KCNH3, LY6G5C, CCNO, ICAM5, LPO, CDCP2,
IL23A, NKPD1, HRG, APOL3, MT1M, KCNU1, SLC22A9, KIAA1755, ZNF534, PATE3, DNAH2, CYP4A22, RNASE6, RNASE7, TMPRSS12, MYRF, RFTN1, DNMBP, CREB3L2, XKR7, INSC, RASGRP3, TGFBR3L, WBP2NL, CRIPTO3,
SLC28A1, MED17, TRIM41, RBL2, ALDH4A1, IFT172, ZC3H12A, FMR1, C16orf54, SAXO5, RSPH10B2, PCP4, TNFRSF13C, NSL1, SMO, LEAP2, SYNPR, GPATCH2, SRRM5, TSPAN9, GRB7, ENC1, UFSP2, MXRA7, RASA2,
ZDHHC9, ZBTB45, ZNF793, MED11, SLC25A17, RGS6, SLC35B2, AMMECR1L, HSPA12A, TXN, MRPL35, ZNF595, NR1D1, ATP5PF, TRIM21, PEDS1, ST3GAL6, DAPK3, MRPS15

Decreased expression (112):
LPAR6, AP3M1, PROZ, CASK, SCN7A, VPS37D, FCGR2A, TMEM233, B4GAT1-DT, CLNK, A1CF, DNAH5, SYPL2, NLRP2, STAR, ARHGEF15, ACTG2, SHD, MMP26, TMC2, ATG4A, RASL10A, FAM181B, UPK3B, GJA5,
ATR, WDR31, CA4, ZNF823, NPFFR1, EPOP, TEX11, ITGB4, SDR42E2, DAPL1, MINAR2, C1QTNF12, ITPRID1, H2BC1, TMEM204, SLC12A5, CELA2B, GABRD, KCNK2, PLSCR2, MAGIX, AHNAK2, C2orf72, LHFPL4, ASXL3,
BST2, NADK, MT1X, TMEM243, CATSPER2, IDNK, TELO2, ARMC7, H3C7, PRKG2, TSPAN14, PLEKHO1, TNFAIP8, ZMYM1, NQO2, TIMM29, BHMT, LETM2, NOS3, CRACDL, WDR33, SETD6, NKAIN4, GSTM4, KLF11,
AFAP1, NRG1, WSB1, SRP68, VGF, MAP2K1, DCAF7, SH3BP1, STAG3, CPT1C, VPS8, TOR4A, GDA, H2AC14, HSD17B3, KMT5C, MADCAM1, FMO4, DNM3, FMNL1, ZNF397, TCF7L1, CHEK2, IQUB, PCYOX1L,
CDC42BPG, TP53INP1, PTAR1, ZNF100, ARHGEF10L, CDC14A, ARHGEF4, POGLUT2, CRIPT, CAMK2G, CYB561A3, MAN1A1
